Gene set: CPC017 ASC 24H-pp3-10.0
Species: Homo sapiens
Database: Enrichr library LINCS L1000 Chem Pert
Set type: genes differentially expressed after treatment with a drug or compound
Resource: https://clue.io/

Up-regulated or higher (25):
- MYDGF (myeloid derived growth factor)
- PSEN2 (presenilin 2)
- CLCNKB (chloride voltage-gated channel Kb)
- ARL4A (ARF like GTPase 4A)
- ELAVL2 (ELAV like RNA binding protein 2)
- BAHCC1 (BAH domain and coiled-coil containing 1)
- DNAJB4 (DnaJ heat shock protein family (Hsp40) member B4)
- NOX4 (NADPH oxidase 4)
- CALM1 (calmodulin 1)
- ENC1 (ectodermal-neural cortex 1)
- ANGPT2 (angiopoietin 2)
- ZNF821 (zinc finger protein 821)
- SNHG20 (small nucleolar RNA host gene 20)
- BNIP3 (BCL2 interacting protein 3)
- KIF18B (kinesin family member 18B)
- ZNF10 (zinc finger protein 10)
- NRG1 (neuregulin 1)
- VPS72 (vacuolar protein sorting 72 homolog)
- MARS1 (methionyl-tRNA synthetase 1)
- PRR5 (proline rich 5)
- ERC2-IT1 (ERC2 intronic transcript 1)
- FERMT2 (FERM domain containing kindlin 2)
- CRB1 (crumbs cell polarity complex component 1)
- FBXW10B (F-box and WD repeat domain containing 10B)
- STXBP1 (syntaxin binding protein 1)

Down-regulated or lower (51):
- ABCC1 (ATP binding cassette subfamily C member 1 (ABCC1 blood group))
- CRCT1 (cysteine rich C-terminal 1)
- ATXN10 (ataxin 10)
- MAMLD1 (mastermind like domain containing 1)
- APRT (adenine phosphoribosyltransferase)
- GRB7 (growth factor receptor bound protein 7)
- ABCG1 (ATP binding cassette subfamily G member 1)
- IGFBP3 (insulin like growth factor binding protein 3)
- ZWINT (ZW10 interacting kinetochore protein)
- GDPD5 (glycerophosphodiester phosphodiesterase domain containing 5)
- COLGALT2 (collagen beta(1-O)galactosyltransferase 2)
- FUBP1 (far upstream element binding protein 1)
- RFC2 (replication factor C subunit 2)
- BAMBI (BMP and activin membrane bound inhibitor)
- CUL4B (cullin 4B)
- LCOR (ligand dependent nuclear receptor corepressor)
- BLVRA (biliverdin reductase A)
- HNRNPL (heterogeneous nuclear ribonucleoprotein L)
- NPHP4 (nephrocystin 4)
- POLE2 (DNA polymerase epsilon 2, accessory subunit)
- CCDC59 (coiled-coil domain containing 59)
- PPIE (peptidylprolyl isomerase E)
- NUCB2 (nucleobindin 2)
- CASP6 (caspase 6)
- EZR (ezrin)
- ZXDB (zinc finger X-linked duplicated B)
- NRTN (neurturin)
- C11orf71 (chromosome 11 open reading frame 71)
- CETN1 (centrin 1)
- TMCO1 (transmembrane and coiled-coil domains 1)
- PRCP (prolylcarboxypeptidase)
- DENR (density regulated re-initiation and release factor)
- CD33 (CD33 molecule)
- EGFR (epidermal growth factor receptor)
- EHMT1 (euchromatic histone lysine methyltransferase 1)
- ZNF329 (zinc finger protein 329)
- HBS1L (HBS1 like translational GTPase)
- GMNN (geminin DNA replication inhibitor)
- TADA3 (transcriptional adaptor 3)
- ABCG4 (ATP binding cassette subfamily G member 4)
- CCL5 (C-C motif chemokine ligand 5)
- ALOX5AP (arachidonate 5-lipoxygenase activating protein)
- ACO2 (aconitase 2)
- ZWILCH (zwilch kinetochore protein)
- SKIC2 (SKI2 subunit of superkiller complex)
- ZXDC (ZXD family zinc finger C)
- RAP1GAP (RAP1 GTPase activating protein)
- ACTL8 (actin like 8)
- CAPZB (capping actin protein of muscle Z-line subunit beta)
- CD58 (CD58 molecule)
- EP400 (E1A binding protein p400)
